Organism: Homo sapiens
Source: Harmonizome dataset LINCS L1000 CMAP Signatures of Differentially Expressed Genes for Small Molecules
Set type: small molecule perturbation
Association: gene-small molecule associations by differential expression of gene following small molecule perturbation
Measurement: gene expression by L1000 assay

Increased expression (96):
TIMP2, ERBB3, MCOLN1, SWAP70, SLAMF1, HBP1, SLC35E2B, CD59, RALGDS, HLA-DPA1, THBS1, CBLB, LAMP2, HECA, TMEM63A, N4BP2L2, GADD45B, CD46, H1-0, CAST, NEAT1, DNAJB2, GABARAPL1, FOXO4, NAV2,
SERINC1, TCN1, HMOX1, STAT6, CCN2, YPEL5, KDM5B, NEBL, SOS2, VAT1, RTN2, DST, MET, LXN, FBN2, TBX3, PBXIP1, ANK3, TPP1, INSR, GARRE1, MLPH, NOP53, JMJD1C, LGALS8,
IFITM1, MARCKSL1, SMAD3, PIK3IP1, CYLD, RNASET2, RGS5, AZGP1, EFNA1, PGGHG, TSPAN4, ZNF91, ABHD4, KLHDC2, CD55, MPO, LINC00342, CYTH1, ICAM1, SLC38A2, SELENOP, LRP10, BACE2, CASC3, NPIPB3,
CCDC28A, RND3, SPOCK1, MXI1, CDK19, CITED2, KLHL24, KDM3A, TCFL5, SLC38A1, PILRB, RGL2, NDRG1, INPP4B, ABCA1, 1060P11.3, SOX4, ECHDC2, ENPP2, GPR137B, HCLS1

Decreased expression (89):
AK2, AK4, AKR1B10, AKR1C1, AKR1C2, AKR1C3, ALDH1A1, AMMECR1, C3, CAPN2, CCT2, CDC25A, CDC45, CDC6, CDK4, CENPU, CSE1L, CYCS, CYP1B1, DPYSL2, DTL, EBP, EIF5A, ELOVL6, ENO1,
FASN, FEN1, GINS1, GSTA1, HIGD1A, HPRT1, HSPA8, ICMT, IGFBP5, IGL, JPT1, KLF4, LRRC59, MALL, MCM10, MCM3, MCM6, MELK, MICAL2, MPHOSPH6, MRPL12, MRPL17, MRTO4, MTCH2, MYBL1,
MYBL2, NOP16, PAICS, PBK, PCNA, PFKP, PGAM1, PGM1, PNP, PPARG, PPP1R3C, PRPF4, PRSS3, PSMA4, RANBP1, RFC2, RFC3, RRM2, RTN1, S100A6, SDF2L1, SKP2, SLC3A1, SLPI, SQLE,
SRM, STRA13, TCL1A, TFRC, TGFA, TLCD3A, TRIP13, TUBB, TUBB2A, TUBB6, TUBG1, TYMS, YWHAH, ZWINT

Gene set: BRD-K40175214_torin-1_BT20_24_h_0.37_um
